Organism: Homo sapiens
Source: Enrichr library LINCS L1000 Chem Pert
Set type: genes differentially expressed after treatment with a drug or compound
Resource: https://clue.io/

Up-regulated or higher (24):
CCDC40, NPM1, AURKA, SPAG7, NUDT7, HNF4A, DCPS, PCLAF, CD24, ARFGEF1, ALG12, QKI, CCDC33, DYRK1B, KCNK5, REEP5, SORBS3, CENPQ, AGPAT2, SMNDC1, CAPN10, PPP1R16B, TOX4, DCP1A

Down-regulated or lower (72):
CTBS, CALU, ARFGAP1, DAG1, BLMH, CREBL2, NPEPL1, CCDC144A, RREB1, BAHD1, GTF2E2, GYG2, HNRNPH2, REEP4, KCNJ12, CD86, CACNB2, GYS1, KAZN, CLASP2, SBSPON, AASS, RNMT, ARHGEF2, CD58,
PGM1, SPDL1, ARHGAP28, CCL17, TNFSF13, EXT2, BAD, EED, PPP1R14B, TANC2, AKT1, IER3IP1, BGN, CDV3, PKIG, BTC, ATP6V1D, RPA1, ADGRB1, ITGA2B, JPT2, BDH2, ZMIZ1, KLHL21, APOE,
CDKN2D, GNRHR, ADAMTS7, LAMA3, ANXA11, ABCC6, CHST3, TALDO1, FYN, ATXN7L1, ATP5MJ, NOP14-AS1, PLS1, ANO10, JMJD7, CAPRIN1, CHD7, BCAT1, GPC4, NALF2, ADAM20, WASHC3

Gene list: CPC006 VCAP 6H-pp-110-22.2
